CPC006 MCF7 24H-perhexiline maleate-10.0
Homo sapiens, Enrichr library LINCS L1000 Chem Pert

Set type: genes differentially expressed after treatment with a drug or compound
Resource: https://clue.io/

Up-regulated or higher (67):
ABHD6, ADCYAP1, ADH5, AKR1C3, AMACR, APMAP, APOE, ARID5B, ATP2B1, BHLHE40, BLCAP, BTF3P11, CA4, CACNG5, CACYBP, CARMIL1, CBLL1, CBX3, CDC14B, CDC20, CDH3, CEP68, CEP76, CFH, CLU,
COMMD8, CTSL, DAPK1, DDX18, DNMT3L, EI24, EIF1AX, ENPP1, ENSA, ETV2, FERMT2, GAPDH, GCLC, GHR, GUCY1B1, HCG4B, HDAC6, HLA-DRA, HOMER2, HTR5A, HUS1, IFT122, KLHL9, LAP3, LSM14A,
MIA2, MSH6, NOTCH1, NR0B2, NVL, PNP, PROS1, PTK2B, PTPRC, PTPRO, RAD50, SLC25A13, SMC1A, SORBS3, TAF1A, TMEM230, UBQLN2

Down-regulated or lower (89):
- ABHD2 (abhydrolase domain containing 2, acylglycerol lipase)
- ACOT13 (acyl-CoA thioesterase 13)
- ACTB (actin beta)
- ADAM3A (ADAM metallopeptidase domain 3A (pseudogene))
- ADAM5 (ADAM metallopeptidase domain 5 (pseudogene))
- ADCY2 (adenylate cyclase 2)
- AGTR2 (angiotensin II receptor type 2)
- ALOX12 (arachidonate 12-lipoxygenase, 12S type)
- AMD1 (adenosylmethionine decarboxylase 1)
- APAF1 (apoptotic peptidase activating factor 1)
- APP (amyloid beta precursor protein)
- APPBP2 (amyloid beta precursor protein binding protein 2)
- ARL1 (ARF like GTPase 1)
- ASB1 (ankyrin repeat and SOCS box containing 1)
- ATP6V1A (ATPase H+ transporting V1 subunit A)
- ATP6V1D (ATPase H+ transporting V1 subunit D)
- BABAM2 (BRISC and BRCA1 A complex member 2)
- BACH1 (BTB domain and CNC homolog 1)
- BAD (BCL2 associated agonist of cell death)
- BCL6 (BCL6 transcription repressor)
- BTN3A1 (butyrophilin subfamily 3 member A1)
- C2CD2 (C2 calcium dependent domain containing 2)
- CABIN1 (calcineurin binding protein 1)
- CD47 (CD47 molecule)
- CD84 (CD84 molecule)
- CD86 (CD86 molecule)
- CDC16 (cell division cycle 16)
- CDH18 (cadherin 18)
- CDKL5 (cyclin dependent kinase like 5)
- CENPA (centromere protein A)
- CES3 (carboxylesterase 3)
- COL4A6 (collagen type IV alpha 6 chain)
- COL5A1 (collagen type V alpha 1 chain)
- CSTF1 (cleavage stimulation factor subunit 1)
- CYP2C9 (cytochrome P450 family 2 subfamily C member 9)
- DAXX (death domain associated protein)
- DBN1 (drebrin 1)
- DEGS1 (delta 4-desaturase, sphingolipid 1)
- DLX4 (distal-less homeobox 4)
- DNAJB5 (DnaJ heat shock protein family (Hsp40) member B5)
- DUSP3 (dual specificity phosphatase 3)
- DUSP4 (dual specificity phosphatase 4)
- DYNLL1 (dynein light chain LC8-type 1)
- EED (embryonic ectoderm development)
- EFCAB14 (EF-hand calcium binding domain 14)
- EIF4G1 (eukaryotic translation initiation factor 4 gamma 1)
- ELMO1 (engulfment and cell motility 1)
- FERMT2 (FERM domain containing kindlin 2)
- FGF18 (fibroblast growth factor 18)
- FLJ11292
- FNBP1 (formin binding protein 1)
- FRAT1 (FRAT regulator of Wnt signaling pathway 1)
- FRAT2 (FRAT regulator of Wnt signaling pathway 2)
- FUBP1 (far upstream element binding protein 1)
- FXYD3 (FXYD domain containing ion transport regulator 3)
- GAS7 (growth arrest specific 7)
- GFI1B (growth factor independent 1B transcriptional repressor)
- GMIP (GEM interacting protein)
- GNB3 (G protein subunit beta 3)
- GOLGA7 (golgin A7)
- GPM6A (glycoprotein M6A)
- GPX7 (glutathione peroxidase 7)
- GRK3 (G protein-coupled receptor kinase 3)
- GTF2A1 (general transcription factor IIA subunit 1)
- GUCA2B (guanylate cyclase activator 2B)
- GUCY1A2 (guanylate cyclase 1 soluble subunit alpha 2)
- H2AC8 (H2A clustered histone 8)
- H2BC5 (H2B clustered histone 5)
- HAMP (hepcidin antimicrobial peptide)
- HNRNPC (heterogeneous nuclear ribonucleoprotein C)
- IL13RA1 (interleukin 13 receptor subunit alpha 1)
- ITGB5 (integrin subunit beta 5)
- LSR (lipolysis stimulated lipoprotein receptor)
- MAPK13 (mitogen-activated protein kinase 13)
- MYL9 (myosin light chain 9)
- NENF (neudesin neurotrophic factor)
- NOP14-AS1 (NOP14 antisense RNA 1)
- NTRK2 (neurotrophic receptor tyrosine kinase 2)
- OXCT1 (3-oxoacid CoA-transferase 1)
- PSME2 (proteasome activator subunit 2)
- PTPRC (protein tyrosine phosphatase receptor type C)
- RAB31 (RAB31, member RAS oncogene family)
- RPN1 (ribophorin I)
- STAT5B (signal transducer and activator of transcription 5B)
- TFDP1 (transcription factor Dp-1)
- TIMM17B (translocase of inner mitochondrial membrane 17B)
- TRAM2 (translocation associated membrane protein 2)
- WASF3 (WASP family member 3)
- ZC2HC1C (zinc finger C2HC-type containing 1C)
